Organism: Mus musculus (genes given as human orthologs)
Source: Harmonizome dataset RummaGEO Gene Perturbation Signatures
Set type: gene perturbation
Association: gene-gene perturbation associations by differential expression of genes across RNA-seq samples from NCBI GEO
Measurement: gene expression by RNA-seq

Increased expression (344):
KLHDC7A, MAP7D2, RTL5, HS6ST2, ST6GALNAC3, FSTL4, RIC3, ENDOD1, ACKR3, SH2B2, KIAA0408, SMAD1, PAQR8, AGFG2, PNPLA7, ACER2, C1orf146, SIM1, DAO, PDGFRA, LYSMD3, PDK4, MAST3, PYGM, SDS,
UCP3, EVA1C, ITIH3, EEF1A1, FAM107A, IVNS1ABP, TMEM52, SMCO3, DBNDD2, CAMK1G, HSD17B12, IFRD1, MAFF, CITED1, GPRASP3, SRSF3, IRS2, DCTN4, MTNR1B, PSAT1, AGT, SULF2, CASTOR1, CEBPD, FZD4,
GALNT15, PLAT, CAPN2, GLUL, FRMPD1, TCIM, SLC2A1, RGS2, BCL6, CDH19, GRB10, B3GALT5, LRRC58, THAP12, LCN2, ATP10A, MAT2A, PPP2R3A, TNFRSF12A, NRROS, TMA16, TEKT4, CEBPA, MAPK4, ID2,
HAPLN2, SDC4, PHYHD1, ZNF24, PLCD4, MAFK, ERRFI1, ARL4D, PGLYRP1, PCOLCE2, HR, NPY, KDM3A, HNRNPK, PNPLA2, FKBP5, BCL2L1, SETDB2, ATP6V0E1, NET1, TSR1, DDIT4, CCN2, AASS, FAF1,
RAB31, CTSO, UCP2, KLF15, MERTK, PPP1R3D, PRSS23, RGS9BP, LIFR, MYCL, SLC25A34, OCIAD2, SGK3, TIMP4, TLR7, USP54, SLC2A3, KLF9, PLIN4, FOXO1, ADA, RLIM, METAP2, NOTCH4, PLEKHF1,
ITGAD, NCF1, ETNPPL, CPM, FAM20A, RCAN2, RHPN2, DUSP1, GPR179, IL12RB1, ACACB, AK3, RAPGEF3, ZFAND4, TXNIP, LGALSL, SSR3, TP53INP1, SMOX, PHACTR4, EXOC3, PTPN1, SLC19A2, SLC24A4, MARCHF8,
TMEM132B, SLC33A1, LIPE, SYNDIG1, MAP3K19, NOSTRIN, KLF2, SULT1A1, STXBP3, GJB6, KCNN2, CCDC152, SPON1, PPID, SLCO4A1, INO80C, HERPUD1, BCAT1, KCNF1, GPT2, WBP1L, CAB39L, ARRDC2, SPSB1, TIPARP,
TSPAN4, KLF13, TSC22D3, ZNF276, SLC37A4, DCLK1, SCLY, HIP1, ITIH5, BAMBI, FBH1, AFF1, CDKN1A, TNS3, IL19, RHOB, RNF103, TAC1, ACSL3, ICOSLG, KCNT1, FOSL2, EMILIN2, NT5C3A, ABCA2,
RHOU, PPP4R4, BBOX1, ZCCHC24, RALBP1, SLC49A3, NDE1, ISCA1, CHRND, HEPH, HTRA1, SCG2, RNPEP, ZPBP2, YWHAB, DNAH14, KCNK1, ALKAL2, SRXN1, CITED2, ETS2, SLC10A6, ZBTB16, FSD1L, TCF23,
ARHGEF37, NFKBIA, PTPDC1, CARHSP1, ADCYAP1, IKZF2, FAM43A, DAAM2, PDGFD, PRODH, CMTM3, MFSD2A, TTC27, KANK3, AP1S2, MTMR2, MAP3K6, SELENOP, VPS50, VGF, PLPBP, SF3B1, HMGCS2, ID4, PPP1R3G,
CSNK1G3, RASD1, GPR87, RAB40C, DIO2, KLRG2, SLCO3A1, CCNG1, LIN52, SLC25A33, PXMP2, SGK1, TTYH1, GLYR1, PER1, CBS, ITPK1, IL7R, FAM3B, HIF3A, HHATL, MBOAT2, FBLN5, DCLRE1B, NPY1R,
NEU4, CSRNP1, APOD, HACD2, ANKRD13A, PTPN11, SACK1D, TMEM268, GABRR2, FZD2, RIN2, TSC22D1, ATP6V1B2, ELF3, ARHGEF10, PSMA1, KNDC1, ARID5B, STON1, SPIRE1, XDH, FOLH1, H6PD, IFT27, TRIB1,
NXN, RHOJ, NUP98, APOLD1, EIF2S3, PTGFRN, ACE2, CD38, ERLIN2, PHACTR3, SLC6A1, ARRDC3, SUSD6, CLDN14, ANGPTL4, SMIM3, USP40, PCSK1, NECAP1, ZNFX1, TNS2, OSCP1, SCRG1, EIF2S2, CD101,
AZIN1, SRPRA, EIF5B, RRAGB, SUPT16H, MXD4, PLA2G3, ADIPOR2, ACSS3, PLD1, PGM1, IRAK2, SLC25A13, ACOT11, ATOSA, EFR3B, OGDHL, KIRREL2, SESN1

Decreased expression (322):
LAPTM5, FZD10, TMEM151A, BHLHE40, NIPAL4, KCNA6, ANO7, PDE8A, RASGRP3, SOX21, PCDH1, SOX2, EPN3, SALL1, MMRN2, CASP9, EPHA8, RGS16, EFHD1, GALNT6, PDGFB, APBA2, GDF11, TRIM8, APLN,
GAB1, TST, CD93, KDR, ELMO2, PRR5L, TNFAIP8, C1orf115, SLAIN1, AMOTL2, SH3PXD2B, CCDC85C, SRC, ERMN, SERPINH1, KCTD14, UGT8, NKX2-8, YPEL2, NKX2-2, WNT4, NDP, PPP2R2C, NFIC, PHF21B,
TOM1L2, ENPP6, NOD1, SLC12A4, NRP1, SLC6A11, ITGAM, NCAN, GJB1, JPH4, LLGL1, ITPKB, LRP10, FMNL3, RNF123, PRR18, SLC16A1, CRYAB, SOX9, OPALIN, BFSP2, LY6E, SIRPA, LRP3, PIPOX,
FAM53B, PAQR6, SRCIN1, P2RY12, FGD3, KIF1C-AS1, SEMA6D, MTURN, GNA12, EPHB3, PLXNB3, DDIT4L, LRIG1, DOCK1, MICALL1, PALD1, ID3, APPL2, SOX12, PARP14, SHTN1, CX3CR1, PLPP3, PADI2, HIF1AN,
RPS6KA1, NFIX, HSPB1, CD180, C1orf198, BRD2, FAM117A, ACVRL1, SOX13, FRMD4B, MGAT5B, PLLP, HOMER3, USF2, NR2F1, TNFRSF19, MVD, CWH43, WWC1, FSCN1, ERBB3, S1PR1, TIE1, TYRO3, USHBP1,
EEIG1, PIK3C2B, HIC1, AK4, ASRGL1, PPP1R9B, TBC1D10B, TAP2, ADAMTSL1, FRMD8, NR1D1, NOL4L, KCNK13, RHOQ, APCDD1, MOB3B, FABP7, THOC5, CREB5, TMEM63A, RGMA, TUBB4A, NECTIN4, TMEM51, NOTCH3,
JUN, MAZ, AXIN2, DENND5A, CDC42EP4, ABLIM3, TSPAN15, UBTD1, PREX1, AQP4, KCNJ10, GPC1, CBX4, B4GALT2, KLHL4, LEF1, PKN3, SPRY2, ADCY8, STYXL2, TLCD1, TNFSF10, SYT7, EVI2A, MYO10,
RNF44, BDH1, TRIB2, RPH3A, SREBF2, FGFR2, IRF2BPL, PLAAT3, NUAK1, SLCO1C1, ITM2A, WNT7A, STK10, LTBP4, ZBTB7A, CDC42EP1, SLC38A3, SALL2, UNC5B, CPNE2, GJC2, ALS2CL, RASA3, WNT7B, SLC48A1,
KIFC3, PLTP, DACT3, P2RY13, CXXC5, DPY19L1, MAP6D1, SERINC5, TMEM278, SYTL2, ETS1, CASKIN2, MTSS2, MID1IP1, BHLHE41, REPIN1, GPR12, ARHGAP23, INSC, ARHGEF16, EDNRB, CXCL12, ZNF516, BCL9L, CDC42EP2,
S100A16, PIK3CD, FBXO32, NPB, PLS1, ARHGEF19, GLI3, PPP1R18, TRIM13, CEP97, HES5, PTN, SOX10, ATXN7L3, ZNF362, ARHGEF40, PHLDB1, DBP, DDR1, TCF7, SEPTIN8, LY86, ADAMTS4, DUSP7, HEY1,
BAALC, IER5, ZNF467, PACS2, MAP7D1, EFS, KIF21B, SLC14A1, IGDCC4, GAREM2, RFX4, TNRC18, MTMR10, ENG, ALPL, BIN2, MAP3K11, NKX6-2, TTL, ARHGEF2, LPAR1, PLEKHO2, SOCS1, TPCN1, PAMR1,
WNT9B, SLC6A6, CASKIN1, ADGRB1, SEPTIN4, FNBP1, FADS2, CACNG5, QKI, ZEB2, CD34, IL6ST, AIF1L, MGLL, CLDN5, TMEM229A, ASPA, PCDHGC3, PPARD, NRBP2, LZTS3, TRIM59, C2orf72, IRF8, FGFRL1,
DHCR7, PLEKHG3, GPER1, ASB1, MCAM, VWA1, NFE2L3, GPR37, SMO, MAN1C1, TEK, FA2H, EML1, TMEM98, NKAIN1, TMOD1, PLD2, CA2, MBOAT1, MYO1D, PLEKHH1, GATM

Set: GSE254155_5_v_0_per2_mouse
hypothalamus sex male strain b6/j control ad libitum fed timepoint zt16 vs hypothalamus sex male strain b6/j per2 ko 16 hour fast timepoint zt16 (RummaGEO, )
Study: GSE254155
Link: https://rummageo.com/term-search?q=GSE254155
